Set: CPC006 VCAP 24H-2-fluoropalmitic acid-44.4
Species: Homo sapiens
Database: Enrichr library LINCS L1000 Chem Pert
Set type: genes differentially expressed after treatment with a drug or compound
Resource: https://clue.io/

Up-regulated or higher (92):
ACAT2 ACSF2 ADAM10 ADAMTS7 ADH5 AKR1C2 AKT1 ALMS1 ALOX5AP APEH APMAP APOE AREG ARHGAP35 ARHGEF3 ASCL1 B9D2 BCLAF1 BMP3 C11orf71 C5 CACNA1I CALU CASP10 CBLL1
CD40 CDC14A CDKN2D CLEC16A COL4A3 COPZ2 CRISP1 CSHL1 CYP2J2 DCAF10 DCAF11 DMPK DNAJC6 DNMT3L DSE DSG1 ELOC EPN2 FAM53B FBXO11 FBXO9 FSCN1 GCFC2 GRID2 GTSE1
H4C1 HNRNPA3 HOMER2 HOXB8 IL6ST IQGAP1 ITGA8 JPT2 JUN KDM4A MNAT1 NALF2 NFIL3 NPY NR0B1 NR0B2 NRF1 PDLIM1 PKLR PKP3 PLXNA1 PPARG PRKAG2 PTGDR RBM15B
RFX1 RNF19A RPL18 RRP8 RSU1 SIKE1 SLC3A2 SMYD3 SNCA SOX11 ST8SIA3 STX1A TBC1D1 TMEM230 TRIM13 UTP25 WASHC3

Down-regulated or lower (64):
- AAGAB (alpha and gamma adaptin binding protein)
- ACOT7 (acyl-CoA thioesterase 7)
- ADGRE3 (adhesion G protein-coupled receptor E3)
- ADRB2 (adrenoceptor beta 2)
- AGAP2 (ArfGAP with GTPase domain, ankyrin repeat and PH domain 2)
- ALAD (aminolevulinate dehydratase)
- AMH (anti-Mullerian hormone)
- ANKRD36BP2 (ankyrin repeat domain 36B pseudogene 2)
- ANXA2 (annexin A2)
- ANXA2P3 (annexin A2 pseudogene 3)
- ATP2A3 (ATPase sarcoplasmic/endoplasmic reticulum Ca2+ transporting 3)
- BAHCC1 (BAH domain and coiled-coil containing 1)
- BCL2 (BCL2 apoptosis regulator)
- BMP1 (bone morphogenetic protein 1)
- C1orf54 (chromosome 1 open reading frame 54)
- CASP3 (caspase 3)
- CCDC170 (coiled-coil domain containing 170)
- CCND2 (cyclin D2)
- CEP135 (centrosomal protein 135)
- CEP57 (centrosomal protein 57)
- CHMP6 (charged multivesicular body protein 6)
- CTNND1 (catenin delta 1)
- CTTN (cortactin)
- CYP1A1 (cytochrome P450 family 1 subfamily A member 1)
- DENR (density regulated re-initiation and release factor)
- DHX29 (DExH-box helicase 29)
- DOK1 (docking protein 1)
- DRAM1 (DNA damage regulated autophagy modulator 1)
- DUSP4 (dual specificity phosphatase 4)
- EEA1 (early endosome antigen 1)
- EED (embryonic ectoderm development)
- EFCAB14 (EF-hand calcium binding domain 14)
- ESRRA (estrogen related receptor alpha)
- FBN1 (fibrillin 1)
- FLJ11292
- GABPB1 (GA binding protein transcription factor subunit beta 1)
- GABRG2 (gamma-aminobutyric acid type A receptor subunit gamma2)
- GNA11 (G protein subunit alpha 11)
- GNAI1 (G protein subunit alpha i1)
- HMGCR (3-hydroxy-3-methylglutaryl-CoA reductase)
- HPGDS (hematopoietic prostaglandin D synthase)
- IGFALS (insulin like growth factor binding protein acid labile subunit)
- INF2 (inverted formin 2)
- KIFBP (kinesin family binding protein)
- MTCL1 (microtubule crosslinking factor 1)
- MTFR1 (mitochondrial fission regulator 1)
- NIBAN1 (niban apoptosis regulator 1)
- ODR4 (odr-4 GPCR localization factor homolog)
- P4HA2 (prolyl 4-hydroxylase subunit alpha 2)
- PAICS (phosphoribosylaminoimidazole carboxylase and phosphoribosylaminoimidazolesuccinocarboxamide synthase)
- QTMAN (queuosine-tRNA mannosyltransferase)
- RBM6 (RNA binding motif protein 6)
- RRP12 (ribosomal RNA processing 12 homolog)
- SCAND1 (SCAN domain containing 1)
- SESN1 (sestrin 1)
- SMNDC1 (survival motor neuron domain containing 1)
- TAF1A (TATA-box binding protein associated factor, RNA polymerase I subunit A)
- TENT4A (terminal nucleotidyltransferase 4A)
- TLE1 (TLE family member 1, transcriptional corepressor)
- TOR1A (torsin family 1 member A)
- TRAM2 (translocation associated membrane protein 2)
- TSR3 (TSR3 ribosome maturation factor)
- ZMYM2 (zinc finger MYM-type containing 2)
- ZNHIT6 (zinc finger HIT-type containing 6)
